Human CD4+lyphocytes 40 years vs 72 years GSE62373 aging:163
Homo sapiens, Enrichr library Aging Perturbations from GEO

Study: GSE62373
Set type: genes differentially expressed between older and younger samples
Resource: http://www.ncbi.nlm.nih.gov/geo/

Up-regulated or higher (227):
ADGRG1, ADRB2, ADTRP, AK1, ALOX5AP, ANP32A, AP2B1, APOBEC3A, APOBEC3C, APOBEC3F, APOBEC3G, APOBEC3H, ARHGDIB, ATP1B1, B2M, BIN2, BLVRA, BST2, BTN3A2, BTN3A3, CADM1, CAPN1, CBR3, CCDC167, CCDC92,
CCL5, CD27, CD300A, CD3E, CD48, CD52, CD8A, CETN2, CFDP1, CHMP4A, CHPT1, CLIC1, CRIP1, CST7, CTSW, CX3CR1, CXCR3, CZIB, DBI, DCAF16, DDX43, DECR1, DEFA1, DEFA1B, DEFA3,
DPH5, DPYSL4, EEF1G, EOMES, ERH, F2R, FASLG, FBL, FGFBP2, FHIT, FST, GAPDH, GBP1, GBP5, GFI1, GGA2, GIMAP4, GMFG, GNLY, GRAP2, GZMA, GZMB, GZMH, GZMK, HDDC2,
HDGFL3, HIGD2A, HINT1, HLA-B, HLA-DRB1, HLA-DRB5, HLA-F, HLA-G, HLA-H, HMGB2, HNRNPA1P10, HNRNPA1P33, HNRNPA3, HNRNPA3P1, IFNG, IGFBP3, IL18RAP, IL32, ISG20, JAML, KLRD1, KRTCAP2, LAX1, LINC00339, LOC100419583,
LOC93622, LSM6, MAP1LC3B, MATK, MGST3, MIAT, MRPL53, MRPS6, MYB, MYL12B, MYL6, NAA50, NACA4P, NDUFB11, NENF, NFS1, NKG7, NMRK1, NOP10, NPC1, NSA2, OASL, OR4C16, PLAAT4, PMAIP1,
POLE4, POLR3GL, PPIAL4A, PPIB, PRF1, PRICKLE4, PRKAR1A, PRKX, PROK2, PRR5L, PRSS23, PSMB10, PSMB9, PSME2, PTPRCAP, PVRIG, PYHIN1, RABAC1, RAC2, RHOB, RHOC, RNF167, RNF181, RPA2, RPL10A,
RPL12, RPL13, RPL13A, RPL13AP20, RPL13AP3, RPL13AP6, RPL14, RPL18A, RPL19, RPL21, RPL23, RPL23A, RPL26, RPL27, RPL27A, RPL31, RPL35, RPL36AL, RPL4, RPL7A, RPLP1, RPLP2, RPS10, RPS12, RPS13,
RPS14, RPS17, RPS18, RPS19, RPS2, RPS20, RPS23, RPS26, RPS26P11, RPS27A, RPS3A, RPS4X, RPS4Y1, RPS4Y2, RPS6, RTP4, S100A10, S100A6, S1PR5, SAMD3, SEC11C, SELENOW, SETBP1, SH3BGRL3, SHFL,
SLC27A3, SNHG5, ST8SIA1, STX8, SUMO2, TARP, TBCA, TBCB, TCEAL2, TGFBR3, THEMIS, TIGIT, TMEM141, TP53I13, TPI1P2, TRAPPC4, TRMT112, TUBA1C, TUBA4A, TXNIP, UBAP2L, UQCRBP1, VAMP8, WASHC3, ZBP1,
ZKSCAN2, ZNF683

Down-regulated or lower (373):
GSDME INO80D SLC25A37 ZMYND15 TMEM51 RRP12 NT5C3A TPM4 GCM1 FPR1 ICOS ARID4B SERPINE2 NUP160 CCZ1B TBC1D23 KMO MAN2C1 TAOK1 TPST1 WASHC4 SLC39A8 IKZF3 HSD17B12 CD69
CA2 PDSS1 UBN2 SCARNA9 CYBC1 CXXC5 SLC16A6 BAGE5 TGFBRAP1 IL13RA1 LEMD3 SLC11A2 SLC43A2 CYP1B1 SLC7A11 ALDH2 FSCN1 MAN1C1 AIRIM ABCB1 ZNF324 TNFAIP6 NAPSB LRRFIP1 LEPROT
FAM171A1 ABCA1 AAK1 CRISPLD2 FOSB CXorf38 FGL2 CWC25 ZRANB1 TTC32 FPR2 SELPLG PLCG2 ANPEP NR4A2 BCOR RYBP LMO2 JAM3 RPPH1 OLIG1 PCSK5 TIPE1 NOTCH1 ANXA5
PLXNB2 CCL3 SPIN1 GRN DORIP1 NMT2 TYROBP GRINA IER3 LILRA2 KYNU SLC15A3 RIPK2 ZBTB20 CD33 ZNF641 EMILIN2 GPATCH3 KAT6B IRF8 LILRB1 CLIC4 LOC541473 TSPAN13 HLA-DQB1
CHURC1 SRXN1 WDR48 CSF1R MN1 IL1B ATP2B1-AS1 TSPAN33 GASK1B SYK LILRA3 CEP85L IKZF1 CD83 PTAFR PRMT2IP LRRN3 DDX56 GNA15 GCA GPR84 LHFPL2 CEP350 ZFHX3 SIGLEC10
NRIP1 IL1A RAPGEF6 RORA PTGS2 RNF19B PLXDC2 BASP1 CMTM8 S100A12 SNRPD3 RHOQ TTF2 RNF138 EMP1 CLEC4A MYLIP TNFAIP2 DNAJB14 BIRC3 CCL3L3 CD300C PTPN12 DUSP1 CREBBP
AQP9 ADA SERTAD1 RAB33A ITPRIPL2 HOOK1 CALCRL DDX17 UTS2 FGR ARAP3 ZSWIM6 NEU4 HCK TNFRSF10A CCL22 SFMBT2 GSTM3 RIN2 CBX5 USP37 CTNNA1 NR2C2 ENG UGGT1
CXCL2 LIAT1 SMPDL3A MS4A7 GOLGA8A HSPH1 MYBPC3 CCL3L1 ITGAV PID1 MPP7 CST3 NFKBIE BTK SLC2A6 RABEP1 BAGE3 SESTD1 SLC20A2 BCL6 EHD4 OSCAR BCL3 GPRIN3 AFG2B
TOR4A RBAK FCGRT TBC1D15 DAPK1 ACTN1 MTMR11 PGM2L1 SDC4 FCGBP RADX EBI3 SYNJ2 IRAK3 SLC1A5 ELF2 TGFBI OAF ADM GNL3L THBS1 LYN TBC1D9 HPSE OLR1
PECAM1 CYRIA SNORD14A HIF1A EPB41L3 MEF2A ARL17A ZKSCAN1 IL6R TOX2 CDC42EP4 EDAR TLR8 FPR3 CYP27A1 SPATA13 SLC16A10 ADORA2A FOLR3 CREBRF FURIN NRIP3 NBPF9 PPFIBP2 RNF144B
AKAP9 PTPRC BOD1L1 RPAP2 CERT1 RAB31 IL6ST CCL23 TIAM1 AEBP2 CSF3R ZSCAN18 TDG CKAP4 PLBD1 GK NAB1 ADAMDEC1 MTF1 MARCKS SEMA4A WNT7A ALCAM LGALS2 HMOX1
ZNF385A CCL8 MAP3K8 ZBTB10 BCLAF1 PCF11 FAM43A CEBPB SP100 IDUA C21orf91 FFAR2 RNF19A IGSF6 DDX6 HAVCR2 SHTN1 JUNB DAGLB PHC3 SSH1 SLC16A3 VPS37C OLIG2 CPVL
SDE2 MCEMP1 SWAP70 EGR1 HK2 ZMIZ1 FERMT2 WASHC2A ABCC3 CXCL8 PEX6 ZNF91 OSM KCTD7 TRIB1 EXT1 MS4A6A HTRA1 ZCCHC14 CTSD OXR1 YBX3 WHAMM RNASE6 CXCL1
GMCL1 RAB32 TNS3 SRFBP1 CYBB NFAT5 SCAMP1 IRAK2 SNORD13 DENND5A IFITM3 CD93 SPTY2D1 G0S2 OSBPL8 GCC2 SIRPA RBM47 SNX25 CCR1 IRF2BPL PLCL1 CERS6 SLC31A2 RBM12B
FOS SLC25A36 PRAG1 COXFA4L3 ERGIC2 SPI1 PIK3AP1 SBNO2 TMEM176A IFNGR2 CCL2 C5AR1 TIMP2 GDPD5 HAPSTR1 OGFRL1 GPCPD1 GDPD2 CD14 SLC11A1 GAPT CD86 BCAR3
